Organism: Homo sapiens
Source: Enrichr library RNAseq Automatic GEO Signatures Human
Set type: genes differentially expressed between conditions of a GEO RNA-seq study

Up-regulated or higher (250):
GEM, MIER2, PRELP, EHMT1, PLOD1, DDIT4, GRN, FAM167B, ADAM33, SPOUT1, RIPOR3, TRIP10, VASP, LRCH4, HIGD1B, E2F4, SPR, SEMA3F, PRICKLE4, SH3GL1P3, ZNF768, ITGA10, RELA, LAMB2, LIME1,
SCRIB, NAPSA, MKNK2, B4GALNT4, PTH1R, ARAP1, TFAP2C, CAPN2, ARHGEF19, INPPL1, STK38, NFKB2, MPZ, DNASE1L2, HIF3A, MOB3A, ODAD3, GPR4, HMBOX1, RGL3, NOP2, IRF3, RCN3, ATOH8, RCC1,
TRABD, ARID5A, RAMP1, KAT8, ZDHHC18, MGAT1, GPER1, CRACR2B, SLC3A2, IL17RB, MT1F, CDK10, RAB3IL1, EYA2, ITPRIPL2, HEBP2, MT2A, CSF1, TMEM216, TAL1, ADAMTS2, ACADVL, ARHGAP45, SMTN, FZD9,
RNF166, HDGF, TNIP2, PEAR1, DOCK6, TCF7L1, PDGFRB, PLCB3, CLU, FKBP10, ATG4B, HSF1, STARD10, HSPA1A, USP21, AUP1, PLIN4, ZGLP1, FBXO2, PALD1, LCN10, KCNE4, MAPKAPK2, COLGALT1, EMP3,
PPP4C, UBTD1, PKN3, FHOD1, GSDMD, GPR35, TLR5, FOXJ1, MAP2K3, GDPD3, TMEM120A, SLC7A9, BOC, SOX12, ENTR1, MCRIP2, CD4, SLC7A5, ABCB6, ZNF358, GAREM2, DNAJB1, MACROD1, KLHL17, RPL13AP2,
PRMT2IP, ANPEP, TMEM150A, POLDIP3, NR1H3, JDP2, RNASET2, PPP1R18, DMPK, DDAH2, HDAC7, PTOV1, ITGB5, PTBP1, ENGASE, FCGRT, MIA, SLC25A1, SPACDR, KLK14, SLCO4A1, JMJD6, MSX1, DTX2, TJP3,
DOK1, PHETA1, NINJ1, MT1L, PLIN5, RPL17P50, RGL2, SIX5, TMT1B, HSPB1, NECTIN2, SIGLEC8, CCNK, AGFG2, PHF21A, CSAG1, PNPLA2, PYY2, OSBPL7, BAG3, EVC2, NADK, EFEMP2, SERPINF2, PLEKHH3,
CARD9, POLR2H, PHF1, SMO, FBLN1, SERPINH1, KLF15, BCL3, HSPB2, NELFA, INPP5D, NFATC4, P4HA2, SMOX, SLC6A12, BCAT2, TRIM8, PRKX, RP11-793H13.10, CSK, BANP, TCIRG1, MLKL, TGFB1, SLC12A7,
RFX2, RSAD1, OR2H2, LMAN2L, PRELID3A, CASTOR1, FAAP20, MICALL2, PCOLCE, CHKB-CPT1B, RP11-1180F24.1, NFKBIA, TOR4A, TXLNA, CCDC102A, CCHCR1, MOB3C, TCF3, RHBDF1, TCAP, PRX, FAM229A, EPOR, ISYNA1, WBP1L,
TEPSIN, ZNF581, RBM38, EPHA2, CDK2AP2, WDR6, CPT1B, TNFRSF10D, SIPA1, RUFY1, RFX1, RFNG, HSPA1B, EVA1B, SAFB2, PRKD2, SIRT7, GPSM3, PNRC1, NUPR1, DHRS3, SAP25, RBM4, SLC26A6, OTOS

Down-regulated or lower (250):
TCERG1, GPALPP1, MTR, CDC27, STAM, PHKB, SYS1-DBNDD2, ACADSB, ZNF449, CIP2A, MCM4, CCSER2, ZNF441, RASGRF1, TIMM8A, PRMT6, GFM1, TAB3, MAP10, DOP1A, GPR61, BTBD8, DDHD1, MYEF2, MAGI1,
PLRG1, REPS1, GTF2H5, NDUFS1, GDAP1, SLC7A14, SPDYE12, BRAF, RUFY2, ATP2A2, DDHD2, SLC25A36, DHX36, PSIP1, ABI2, RAB40A, HLTF, RBBP9, GAS7, PJA2, PMS2, MAPRE2, CEP83, PRKAR1A, ZNF136,
DNM1L, LYRM7, NRXN3, SLC30A9, HIVEP2, WBP11, USP13, TASP1, VPS50, ABCE1, DNAJC10, CMSS1, ZNF25, LRRC49, ZNF484, ARL1, TFCP2, PPFIA2, ZNF667, PAFAH1B1, AKAP6, BPNT2, NF1, ANKRD36C, FBXW2,
RNMT, UBE3A, FTO, VEZT, RBM3, POLR3B, GPR137C, SRD5A1, SYT11, AKAP11, RP11-611L7.2, MYSM1, HACL1, LUC7L2, PPM1H, DCAF16, LONP2, UNC79, DYNC1I1, POLR3F, UBLCP1, PEG3, MBTPS2, NARS1, BRWD1,
CD200, DNAJC6, ANKRD36, PLEKHB2, CEP68, PTCD2, AREL1, KIFBP, TRAPPC6B, SCFD2, ZRANB3, WDR88, PPWD1, COX11, CSNK2A1, RAB6A, ATR, TUBGCP5, HECW2, MTMR7, EAF1, LNPK, KIF3A, STX12, SPATA7,
SGIP1, SLC39A9, ANKRD36B, RPL7L1, IARS1, EPM2AIP1, TIMM23B, NALCN, EXOC8, SLC25A32, SELENOI, PIK3C3, MAPKAPK5, ALKBH8, ACTR2, TDP1, HERC1, GPCPD1, ARMCX4, TRIM9, MYCBP2, EID2B, WDR12, LRRC40, SDHAF4,
SLC35B4, ANK3, PLAA, NUP93, NEU3, LANCL2, MRPS16, FBXO9, MAK16, MTMR9, CPLANE1, ZNF37BP, MRPL30, ATL1, L2HGDH, IFT38, TOMM20, ZNF597, OPA1, MED14, RCAN2, PIK3R4, MINDY3, CD47, BLOC1S6,
PRKACB, ADAT2, VAPB, CCPG1, ZNF334, MAPK8, MSH2, BDNF, ORC3, TARBP1, PARP2, FARSB, ZNF418, PCYOX1L, SLC25A16, NAV3, DMXL2, UQCRC2, ZNF236, LMLN, BOD1L1, MTCH2, ZNF658B, RMP64, RYR2,
TRPC1, UBP1, KLHL42, EIF4G3, ZNF675, TECTA, MED29, ZNF223, DROSHA, SPATA31H1, SCLT1, PREPL, ASH1L, COX15, CLTC, PSMB2, TSPYL5, ZNF782, CYRIB, ATP9A, PWP1, RINT1, SMIM14, PPP2R2B, VPS36,
GPRASP1, TOMM70, EIF3EP1, EPB41L3, PSPC1, DHX57, IMMT, STOX2, LRPPRC, FKTN, HMG20A, COA1, ARMCX5, HACE1, ATXN10, ANAPC1, NAF1, DNAJC18, MFN1, HEATR5B, SCRN3, SLC4A8, CDKL5, CFAP263, ATRN

Gene list: Ms3 Post-Mortem Ba9 Neurologically GSE68719 1
Study: GSE68719
